Silenced gene: ZNF692
Species: Homo sapiens
Database: CM4AI KOLF21J CRISPRi Gene Perturbation Atlas, Harmonizome

Up-regulated genes (190):
ABCC11, ACKR1, ACOT12, ACSS3, ACTL8, ADAMTSL5, AGTR1, AMER2, AMN, ANKRD2, ANPEP, ANXA11, APP, ARL6, ART1, ASB16, ATOH7, BBS5, BCO1, BMP1, C11orf16, C1orf185, C6orf118, C7orf57, CARD9,
CASQ1, CATIP, CCDC142, CDHR5, CGB1, CHRDL2, CIBAR2, CLEC4D, CLXN, CNBD2, COA3, COPZ2, CPLX3, CRHR2, CT55, DCAF13, DLGAP2, DNAH1, EFHC1, EPHX2, EPO, ERICH2, ESPNL, EXOC1L, FAM221B,
FAM237B, FBXL7, FETUB, FGFBP1, FIBIN, FOSB, GABRA4, GBP6, GFI1, GJA5, GLP1R, GOLGA8T, GPR20, GRM6, GYS2, HEPACAM, HNF1B, HTR6, IL2RA, IL2RG, IL33, ITGA8, JDP2, KCNA1, KCNA7,
KCNH4, KCNJ5, KDM5A, KHDC3L, KIF4B, KIFC3, LDLRAD3, LMLN, LOC124901449, LORICRIN, LTBP2, MAGEA2B, MEIKIN, MMP20, MMRN1, MNX1, MROH5, MS4A3, MUC13, NBEA, NECTIN4, NFAT5, NOL10, NOTUM, NPFF,
NPPC, NR1I3, OOEP, OR14A16, OR2A14, OR56A3, OR5AC2, OR7A17, ORM2, OTUD6A, PAX6, PCDHA11, PCDHB6, PCDHGA2, PCDHGC5, PDCD5, PDE6C, PHF24, PITX3, PIWIL1, PLA2G4B, PLCD4, POU4F3, PRAME, PRDM7,
PRPH, PRRX1, PRSS38, PRTN3, PSCA, PTCRA, PTGER2, PTGFR, RAP2B, RDH8, RGS9, RHO, RHOXF1, RIMBP2, RP1, RSPH10B, RTP2, RWDD3, S100G, SAMD5, SAMD7, SELP, SGCA, SLC22A25, SLC26A1,
SLC5A7, SLC6A4, SLX1A, SNAI2, SOX1, SP7, SPAG4, SPDYE2B, SPINK9, SPMAP2L, SRP72, SSTR5, SSX4B, SURF6, TBATA, TBC1D3I, TCN1, TECRL, TERT, TLE6, TLN1, TM4SF5, TMBIM1, TMEM145, TMEM215,
TMPRSS11A, TMPRSS6, TOMM7, TRPV6, TSC22D4, TYR, UMOD, VAV1, VAX2, VCX3B, VWA3A, WFDC5, ZNF843, ZNF860, ZNF880
